# Quetiapine-150 uM in DMSO-Rat-Primary rat hepatocytes-1d

Organism: Rattus norvegicus
Source: Enrichr library DrugMatrix
Set type: genes differentially expressed in rat or human cells and tissues after a compound
Resource: https://ntp.niehs.nih.gov/drugmatrix/

Up-regulated or higher (263):
Oxa1l, Ubl4a, P2ry2, Cd14, Adh1c, Yae1, Exosc5, Glmp, Atp5mc3, Ssr2, Ipo4, Lars1, Nop53, Manba, Eef1b2, Copz1, Psmb3, Tcp1, Acaa1b, Atp2b1, Mrpl43, Cyp51, Atp6v1a, Cp, Mrpl45,
Canx, Fads3, Anapc11, Rnh1, Gpnmb, Rpl12, Pmvk, Slc35f5, Trappc5, Etf1, Casp4, Atp6v0b, Pum1, Fkbp1a, Hspb8, Vps29, Rpp25l, Steap3, Tmed7, Comtd1, Idi1, Psmd4, Mrto4, Tprg1l, Ddx1,
Pelo, Anxa5, Sgta, Tars1, Dnajc3, Grhpr, Cycs, Cdc42, Lamtor1, Rps10, Cfl1, Cyb561, Rpl23, Pdia3, Nsdhl, Rwdd4, Mrps18b, Iars1, Apoa5, Arpc1b, Slc3a2, Cyp3a23-3a1, Csde1, Sc5d, Mrpl30,
Pigr, C9, Cavin3, Sat2, Cnppd1, Rbm25l1, Adipor2, Hnrnpk, Hddc2, Furin, Dnase2b, Mpp1, Apoa1, Rps17, Tmem254, Stx4, Creg1, Srrm2, Trex1, Pon1, Acy1, Ccng1, Nsa2, Ldha, RGD1565157,
Ccnt2, Dkc1, Mtmr9, Cuta, Hsd3b7, Gsta2, Wbp2, Prelid1, Serpina3c, Grn, Abi1, Sephs2, Sf3b2, Eef2, Msmo1, Npc2, Psen1, Plin3, Rpl10a, Mrpl9, Fbxo6, Eif3g, Cdh17, Desi2, Rbm3,
Wbp1l, Prodh2, Cnot8, Rasa1, Camk1, Tsn, Smpd1, Klf6, Atad3a, Kmt5a, Sod2, Gapvd1, Dnlz, Mag, Rab8b, Asah1, Stk10, Mapk6, Fads1, Prr13, Acsl4, Lcn2, Lrrc42, Rnasek, Ddx24,
Cpne3, Ddx6, Sypl1, Ybx1, Wdr45, Sars1, Phb2, Hrg, Nrbp1, Ccdc86, Skap2, Bsg, Lamp2, Psat1, Klf4, Uap1l1, Cox5a, Rnf10, Tmbim6, Atp5mc2, Il6st, Gars1, Gdi2, Jtb, Psmd13,
Hspa8, Vegfb, Abcf1, Wdr12, Tnpo3, Nme1, Cyp2c6, Mgst1, Npm1, Slc7a9, Wdfy1, Psma4, Mvk, Pmm2, Hectd1, Utp3, Pgap2, Nap1l1, Rpl6, Wsb2, Lgals3, Swi5, Tuba1b, Fcf1, Slpi,
Maml3, Dgat2, Hspa5, Nbn, Slc17a5, Ppan, Timm23, Anp32a, Map3k12, Ctsl, Med1, Dennd5a, Med19, Btf3, Myadm, Nme2, Dis3l, Polr2i, Serpina3m, Banf1, Pgls, Alb, Ctdsp1, Dynll2, Rps3a,
Serping1, Asns, Mtdh, Npepl1, Nf1, Anpep, Dpp7, Adora3, Brms1, Acp2, Hcfc1r1, Ntmt1, Tecpr1, Vps25, Eif4e2, Scnm1, Gpx2, Mrpl18, Timm13, Ube2b, Paics, Tmem256, Glod5, Mtch2, Wfdc2,
Cmss1, Prph, Pacc1, Eif3a, Lsm10, Popdc2, Tmt1a, Rrp7a, Fam32a, Rps6, Usp18, Tmem147, Comt

Down-regulated or lower (337):
Clu, Slain2, Tgm2, Uqcrc2, Akr1a1, Pgrmc1, Rps19, Rnf128, LOC100910973, Litaf, Cdc50a, Tgif1, Hikeshi, Eif5, Akr7a3, Calm3, Lyplal1, Psmb10, Lsm5, Gypc, Micos10, Mgat1, Arf4, Tpm4, Pdlim1,
Stap2, Bri3, Psmd5, Psmb9, Kat2b, Hadh, Kdelr2, Pkdcc, C2, Eif2s2, Snrnp27, Emc10, Cd63, Macroh2a1, St3gal6, Agrn, Ccl2, Dpp4, Rnf5, Tspan3, Asgr1, Glod4, Tmem43, Gclc, Cyb5a,
Rack1, Tardbp, Nipsnap3a, Hp, Ethe1, Trappc13, Prdx1, Ephx1, LOC120101643, Slc40a1, Fabp1, Hprt1, Psme1, Vdac3, Rps7-ps20, Psmd2, Arap1, Ndufa5, Tes, Lamtor2, Flna, Hmgn1, S100a16, Plaat3, Gstt3,
Serpinb9, Acadl, Mrpl21, Mxd4, Gstp1, Arhgap8, Ninj1, Prdx4, Tmem176a, Uba2, Ddx50, Pts, Psmb4, Cav1, Abhd2, Pttg1ip, Dync1li2, Psme2, Timcc, Myh9, RGD1564906, Eif2b4, Mrpl16, Snw1, Arl6ip5,
Ccz1, Slc12a7, Tbce, Slc38a2, Atp5f1a, Rnase4, Ddx54, Mpc1, Diaph1, Mat2b, C1s, Ndufb11, C1qbp, Tsen34, Cxcl16, Herc4, Zfp36l1, Cops2, Mdh2, Mif, A2m, Emc3, Psma6, Sms, Apoe,
C3, Acta1, Pecr, Ubl3, Snrpb, Slc25a3, Ilk, Lsr, Snx3, Adm, Ppp2cb, Enpp3, Havcr1, Ugt2b15, Ca3, Atp5f1d, Plat, Rpl39, Stbd1, Mtarc2, Rps8, Chmp5, Selenop, Tagln, Serpina3n,
Prdx2, Bag3, Prps1, Nfe2l2, Ankrd13c, Clp1, Tm4sf4, Mrps31, Avpr1a, Tspan31, Gclm, Rbis, Acaa2, Cbfb, Zwint, Sub1, Sod1, Pnp, Tmem205, F10, Cox7b, Cnih4, Mrps30, Orm1, Sparc,
Sqor, Psma5, Psma2, Srd5a1, Kank1, Pnrc1, Vegfa, Mfge8, Tceal9, Ostf1, Cib1, Tagln2, Slc16a3, Gldc, Acads, Apcs, Dstn, Acta2, Tsc22d1, Rbm10, Auh, Ube2z, Itih3, Gnpnat1, Maob,
Uso1, Hmgn3, Rbm8a, Dusp3, Ei24, Rps11, Tram1, Ugp2, Rbbp7, Cidea, Csrp1, Cr1l, Ptgr1, Plbd2, Dynll1, Arl2bp, Nqo1, Srxn1, Ugdh, Spp2, Pdk1, Rarres2, Cfi, Mrfap1, Pkp2,
Rab5if, Parp16, Cdipt, Rheb, Osbpl9, Ptpn21, Plk2, Lamp1, Mal2, UGT1A6, Cyp2e1, Cyp1a2, Park7, Olig1, Cxcl9, Sptbn1, Tmed10, Tubb4b, Wdr1, Xpo7, RGD1561181, Khk, Sult1a1, Uqcrh, Pgam1,
Sh3bgr, Cdh1, Immt, Ptcd3, Lurap1l, Rpl21, Kansl2, Cyp4f6, Fth1, Fam120a, Pfdn1, Vdac2, Atp6ap2, Cstb, Mrps33, Hmox1, Dio3, Serp1, Selenof, Rras2, Ppfibp1, Dnajc8, Ebpl, Selenbp1, Rbp1,
Sccpdh, Calm2, Fam162a, Rbm39, Tgoln2, Ldhal1, Fabp7, Proc, Itm2c, Cxcl11, Cldn3, C10h5orf15, Cnp, Cpb2, Nudt21, Ccn2, Bcap31, Bex3, Bcas2, Cryab, Apoc1, Enpep, Copb2, Trim27, Etnk1,
Ccdc47, Hnrnpm, Zc3h15-ps3, Zfand6, Usp14, Gbe1, Tmed2, Bzw1, Fat1, Nap1l4, Clta, Atp5f1c, Hao2, Serpina10, Ubqln1, Pcbp1, LOC685548, Dync1i2, Reln, Rhoc, Nme3, Mrps7, Tpt1, Adss2, Aldh3a2,
Slc39a4, Gstm1, Gsta3, Nedd4, Vmp1, Carhsp1, Bmp1, Eif3h, Hsd17b6, Pgk1, Rraga, C13h1orf115
